# CPC014 SKB 24H-BRD-U00779237-10.0

Organism: Homo sapiens
Source: Enrichr library LINCS L1000 Chem Pert
Set type: genes differentially expressed after treatment with a drug or compound
Resource: https://clue.io/

Up-regulated or higher (101):
LMX1B, PUS7L, PRKCI, NOX5, ATOSB, KAZN, CDK10, DICER1, MECP2, NBR1, PTPRF, TPI1, CBFA2T2, PPP2R5D, ANAPC5, INO80B, LPCAT4, IFT20, CYB5R2, OSBPL7, CLCA2, TAF6, ATP6V0C, YRDC, CPA2,
METTL4, LOC100170939, TCP10L, TMEM106C, LPAL2, ID4, ITCH, HSPG2, P2RX1, ABAT, ZNF493, HNRNPA3, CAT, ERBIN, NRTN, DRAM1, ENPP1, IPO7, KERA, BLTP1, TBXA2R, DPYSL4, NPAS2, EDN3, CLCNKB,
FPGS, ITGB5, DIPK2B, ITGA2B, KLK13, COX7C, CD68, CDC14B, TBC1D13, MEIS3P1, KCNK7, NRSN2, CALU, WDR59, ANK2, CCND2, PIGF, GZMK, C6orf62, ITPK1, TM4SF1, KIR3DL1, NOX4, MTMR7, LEPR,
ASB4, ISL1, ATP5F1D, TMEM94, HUNK, ATXN1, BBIP1, OR7C1, RPAP1, CD4, KCNJ12, ATXN2L, PSD4, TCF12, HSPA13, LAMB1, IREB2, CLN8, SHTN1, HTR3A, HCCS, HLA-DRA, NPY6RP, ZNF132, CAST,
IGKC

Down-regulated or lower (99):
ABCA2, ADAMTS2, ADH7, AGO1, AMDHD2, AMPD3, AP5S1, APEH, APOC4, APOE, ARL3, AURKA, BCR, BRCA2, BRD4, C1RL, CALM1, CCDC144A, CCDC25, CDHR1, CDK9, CEACAM3, CEACAM5, CEACAM8, CENPC,
CEP83, CHIC2, CHMP6, CHRNA6, CNOT4, COPS7A, CRYZ, CSNK1A1, CTNND1, DENR, DKC1, DMAC2L, DMXL2, DRP2, DUS2, DYNC2LI1, EGFR, EGR1, EML3, ENTREP3, EVA1B, EXOC7, FAM53C, FBXO11, FCAR,
FOXA2, FOXG1, FOXO4, GDPD5, GPC1, GPR65, GRB10, GRIK1, GRM1, GYS1, HBB, HDGFL3, HFE, HHLA1, HSD17B11, ICAM1, IDUA, ISG20, KCNH6, KIF5C, LCOR, MAB21L4, MAPKAPK2, MNAT1, MUC1,
NOP14-AS1, NOSIP, NUS1P3, OXA1L, PARP1, PHGDH, PLK1, PLS1, PLSCR1, PSMD2, PTK2B, RBM15B, RECK, SGCB, SLC25A14, SORBS3, SOX11, STAT3, STXBP2, SYNGR3, TBP, TCEA2, TCERG1, TNFRSF21
